Gene list: NNC-63-0532
Species: Homo sapiens
Database: Enrichr library LINCS L1000 Chem Pert Consensus Sigs
Set type: genes differentially expressed after treatment with a drug or compound
Resource: https://maayanlab.cloud/sigcom-lincs/#/Download

Up-regulated or higher (246):
WEE1, RIMS3, DDX3X, FCGBP, SETBP1, CYP1B1, STAR, PNKP, CRABP1, SAMD4A, EMP2, RBM34, BATF3, TRIB2, EIF4B, COL3A1, IL1RN, NLGN4X, ANXA6, TSPYL5, LRP4, LYN, DAAM1, GCH1, IGF2BP3,
OLFML2B, SOBP, MUC5B, TCEAL2, COL21A1, KLHL23, SOX9, PRIM1, IFI6, PDLIM3, EPHB2, SKP2, ENTPD1, SUB1, SYT1, CHST1, TFF1, NTRK2, BNC2, NID2, ARB2A, NPTXR, NR2F1, CDC25B, ENPP1,
CHSY1, PDGFRL, SORD, SERINC5, NUCKS1, CASP2, TCTA, ATP6V1D, OGN, GBP2, CHN1, FRZB, HPF1, POLA1, FAM174B, TOX3, UST, PEG3, FOXN3, WWOX, CPE, MEIS1, IRS1, F12, ARHGAP26,
GREM1, MPPED2, ENC1, NRN1, MUC5AC, RGS16, ENO2, EDNRB, TUBB2B, RFC5, SDC2, B4GALT6, PBX3, PLEKHA5, SYT17, OLFM1, PSCA, ST3GAL6, MAN1A2, TIMM9, CADM1, IL20RA, PLEK, ANKRD6, SUSD4,
FXYD6, MAT2A, CENPE, GLUL, LAMP5, AGR2, PEX11A, SPRY2, DPYSL3, FCER2, HDAC1, JUNB, SH3BGRL, PER2, GFPT2, DES, ROBO1, SPAG16, SPARCL1, PTN, TBC1D9, DUSP5, SNAP25, PPP1CC, GPNMB,
PTGS2, STEAP1, MARCKSL1, ARG2, RGS5, IGFBP5, CCL2, DIO2, BLNK, STON1, MTHFD1, TBC1D4, SPTBN1, BCHE, PPARG, KIF18B, PLCB1, WNT5A, GUCY1B1, VSNL1, GINS1, ASCL1, KRT13, STC1, CRTAC1,
DMD, RAP2A, DLGAP5, PAN2, ARF6, SHOX2, THAP11, SULT1C2, USP18, FANCL, FGFR3, FAIM2, BMPR1A, COL14A1, LRRC8B, CEACAM5, CCNB1IP1, MYBPC1, GJA1, BPHL, SLC23A2, SLC39A14, PODXL, REEP1, INA,
PRKDC, IGFBP2, GPX2, SPRY1, RAB15, KIF15, INSR, MREG, ACYP1, HNMT, IFI16, CSGALNACT1, PLAT, ZFPM2, COPS7A, CD200, POLE2, DNAJB6, NCALD, GLO1, NPTX2, MGP, GBP1, GAS1, ASPN,
SPRED2, HERC5, ARHGEF3, BEX1, GPATCH8, SEMA6A, PCCA, CSRP2, FERMT1, EDNRA, PLA2G2A, LAMA4, CHI3L2, KLHDC3, AKR7A2, TM9SF3, HS2ST1, MATN2, EFNB2, AHCY, GNE, PDGFD, FZD7, MEIS2, NMI,
THBS4, TFF3, ARGLU1, PJA2, PDZRN3, IFRD2, COL15A1, KCND3, UPK1A, SERPINF1, MEF2C, SRC, STARD13, DAPK1, MMP12, GALNT1, PDE8B, PTEN, FMOD, NCAM1, GPC3

Down-regulated or lower (250):
MS4A3, FEZ2, UFM1, SLPI, CLIC5, KLRB1, TNFRSF25, AXL, CD2, RASGRP1, TSPAN1, MGST3, EIF1, MAP1LC3B, STIP1, TOB1, GNAS, ANXA3, ZNF586, EPCAM, THBS1, ASNS, PSAT1, TSC22D1, EIF5B,
C3, CXCL13, TRIM22, MAP7D1, CD247, AK1, LAPTM4B, RAD23B, ITK, CLC, KRT6A, SLC7A5, TCL1A, EIF1AY, ID2, LCN2, PSAP, PRKAA1, CYTIP, KRT18, TIMM8B, SIAH2, BPGM, CSTA, CAVIN3,
MINK1, G6PD, CPB1, FCN1, MGLL, RHOG, DDIT3, RAC2, FOLR1, IKZF1, CDA, FSTL1, KDM5D, GPR171, STXBP2, CD3D, DDX3Y, ALDH2, CST7, MICALL1, ICAM1, JPT1, CDC20, CCL19, CXCL14,
RIPOR2, KRT6B, SLC6A8, DLD, FYB1, MCOLN1, LRRN3, TPD52L1, ABCA8, DSTN, ZNF329, LTF, PRDX2, CEACAM8, MALL, MT1F, EREG, CTSG, MPO, PSG5, CA12, GPI, ITGAE, KRT17, RPS27L,
GLIPR1, FBN2, AREG, MICB, CXCL8, MT1G, EIF4G1, SLC47A1, CFTR, MAP7, CXCL2, PCK1, IGFBP6, S100A12, MSRB1, MMP8, ECI2, CALML3, CD37, RETSAT, CLTB, TES, PPP1R14B, PTP4A1, S100A10,
KRT16, GOLT1B, DLC1, RPS4Y1, E2F2, ELANE, UGT2B17, RTN4, ANPEP, PRTN3, PERP, FN1, UQCRFS1, CLU, COL17A1, NPTX1, TACSTD2, CCNI, S100A11, MT2A, SERPINA1, DSP, PSMD2, STK17A, MT1E,
PRG2, CKS2, IFI27, ANXA1, ZSCAN18, ADAMTS1, STAT4, NNMT, MTCH2, ZNF211, RTL8C, GULP1, UGT2A3, CAPRIN1, KRT5, ABCB1, ZNF419, LXN, PTX3, BEX4, BPI, S100A9, CD59, HBD, CRYAB,
P2RX5, IL7R, TFPI2, VPS28, GBA3, RALB, PDCD10, DCK, LGALS2, RBP4, FBLN5, ZNF91, CD69, KLK10, KLF13, SERPINE2, AOC1, GCG, AZU1, KRT14, EPX, CCR7, INHBA, DMTN, PEG10,
ARPP19, BBOX1, DGKA, DKK1, SCAF4, ZNF134, POSTN, MT1X, NPR3, ADIRF, SERPINB2, VTCN1, IPO13, IL32, MT1H, TRAM1, KLF6, ELOVL1, FEZ1, CAMP, SLC39A4, TGFBR2, SLC3A2, CES2, CD52,
MT1HL1, TXNDC9, DEFA4, CHAC1, RUNX3, VAMP8, EIF5, ADA2, RHOD, ITPRID2, KRT19, QPCT, TNFRSF12A, FOLR3, ATP5F1E, CRISP3, ST6GALNAC2, CCDC88A, SST, DEFB1, HMBOX1, PDZK1IP1, OLR1, CPM, G0S2
